Set: Expression In Caudate Nucleus Of 18 Mon HdhQ150 HD Mice GSE32417
Species: Mus musculus
Database: Enrichr library HDSigDB Mouse 2021
Study: GSE32417
Set type: gene signatures collected for Huntington's disease research
Resource: https://www.hdinhd.org/

Genes (12):
- Adora2a (adenosine A2a receptor)
- Gpr6 (G protein-coupled receptor 6)
- Tmc3 (transmembrane channel-like gene family 3)
- Enpp6 (ectonucleotide pyrophosphatase/phosphodiesterase 6)
- Prkcq (protein kinase C, theta)
- Sema3d (sema domain, immunoglobulin domain (Ig), short basic domain, secreted, (semaphorin) 3D)
- Gpx6 (glutathione peroxidase 6)
- Scn4b (sodium channel, type IV, beta)
- Ryr1 (ryanodine receptor 1, skeletal muscle)
- Slc4a11 (solute carrier family 4, sodium bicarbonate transporter-like, member 11)
- Pde10a (phosphodiesterase 10A)
- Penk (preproenkephalin)
